Organism: Homo sapiens
Source: Harmonizome dataset Tahoe Therapeutics Tahoe 100M Perturbation Atlas
Set type: drug perturbation
Association: gene-drug perturbation associations by differential expression of gene following drug perturbation
Measurement: gene expression by RNA-seq

Increased expression (100):
- HSP90AA1 (heat shock protein 90 alpha family class A member 1)
- DLG1 (discs large MAGUK scaffold protein 1)
- RPS12 (ribosomal protein S12)
- RPL12 (ribosomal protein L12)
- ZDHHC14 (zDHHC palmitoyltransferase 14)
- MYOF (myoferlin)
- ENO1 (enolase 1)
- RPL37A (ribosomal protein L37a)
- SP100 (SP100 nuclear body protein)
- RPS8 (ribosomal protein S8)
- LDHA (lactate dehydrogenase A)
- EFNA5 (ephrin A5)
- HSPD1 (heat shock protein family D (Hsp60) member 1)
- KCNMA1 (potassium calcium-activated channel subfamily M alpha 1)
- EPHA4 (EPH receptor A4)
- HDAC9 (histone deacetylase 9)
- RPL23 (ribosomal protein L23)
- TMSB10 (thymosin beta 10)
- GAPDH (glyceraldehyde-3-phosphate dehydrogenase)
- B2M (beta-2-microglobulin)
- RPL31 (ribosomal protein L31)
- PARP14 (poly(ADP-ribose) polymerase family member 14)
- INTS6 (integrator complex subunit 6)
- CADM2 (cell adhesion molecule 2)
- ZSWIM6 (zinc finger SWIM-type containing 6)
- FTL (ferritin light chain)
- JUN (Jun proto-oncogene, AP-1 transcription factor subunit)
- PHLDA1 (pleckstrin homology like domain family A member 1)
- RPL27 (ribosomal protein L27)
- PLIN2 (perilipin 2)
- NFKBIA (NFKB inhibitor alpha)
- RPS20 (ribosomal protein S20)
- RPS27 (ribosomal protein S27)
- TSC22D1 (TSC22 domain family member 1)
- GLS2 (glutaminase 2)
- RPLP0 (ribosomal protein lateral stalk subunit P0)
- FOSB (FosB proto-oncogene, AP-1 transcription factor subunit)
- FTH1 (ferritin heavy chain 1)
- RACK1 (receptor for activated C kinase 1)
- RPL39 (ribosomal protein L39)
- RPLP1 (ribosomal protein lateral stalk subunit P1)
- RPL37 (ribosomal protein L37)
- TTC3 (tetratricopeptide repeat domain 3)
- EEF1G (eukaryotic translation elongation factor 1 gamma)
- EGFR (epidermal growth factor receptor)
- RPL28 (ribosomal protein L28)
- RPL36 (ribosomal protein L36)
- HSPH1 (heat shock protein family H (Hsp110) member 1)
- RPS17 (ribosomal protein S17)
- GBE1 (1,4-alpha-glucan branching enzyme 1)
- DNAJA1 (DnaJ heat shock protein family (Hsp40) member A1)
- PPP1R15A (protein phosphatase 1 regulatory subunit 15A)
- CSMD3 (CUB and Sushi multiple domains 3)
- FOS (Fos proto-oncogene, AP-1 transcription factor subunit)
- RPL35 (ribosomal protein L35)
- RPS4X (ribosomal protein S4 X-linked)
- LRRC23 (leucine rich repeat containing 23)
- ENO2 (enolase 2)
- HOMER1 (homer scaffold protein 1)
- HSP90AB1 (heat shock protein 90 alpha family class B member 1)
- HM13 (histocompatibility minor 13)
- ABTB2 (ankyrin repeat and BTB domain containing 2)
- VIM (vimentin)
- IFITM1 (interferon induced transmembrane protein 1)
- PRKCE (protein kinase C epsilon)
- ARIH1 (ariadne RBR E3 ubiquitin protein ligase 1)
- RPL35A (ribosomal protein L35a)
- SOD2 (superoxide dismutase 2)
- BIRC3 (baculoviral IAP repeat containing 3)
- RPL26 (ribosomal protein L26)
- TNS3 (tensin 3)
- ZC3HAV1 (zinc finger CCCH-type containing, antiviral 1)
- IFIT2 (interferon induced protein with tetratricopeptide repeats 2)
- RPL30 (ribosomal protein L30)
- GOLGB1 (golgin B1)
- ACAD11 (acyl-CoA dehydrogenase family member 11)
- GNPDA1 (glucosamine-6-phosphate deaminase 1)
- MBNL2 (muscleblind like splicing regulator 2)
- RPL27A (ribosomal protein L27a)
- DGKH (diacylglycerol kinase eta)
- MRPL13 (mitochondrial ribosomal protein L13)
- ANXA2 (annexin A2)
- RPS25 (ribosomal protein S25)
- MCTP1 (multiple C2 and transmembrane domain containing 1)
- FHIT (fragile histidine triad diadenosine triphosphatase)
- FN1 (fibronectin 1)
- UBAP2 (ubiquitin associated protein 2)
- NFKBIZ (NFKB inhibitor zeta)
- SLCO1B3-SLCO1B7 (SLCO1B3-SLCO1B7 readthrough)
- PIK3R3 (phosphoinositide-3-kinase regulatory subunit 3)
- DDIT4 (DNA damage inducible transcript 4)
- CRY1 (cryptochrome circadian regulator 1)
- TIMP2 (TIMP metallopeptidase inhibitor 2)
- PCDH1 (protocadherin 1)
- RPS27A (ribosomal protein S27a)
- RPS3 (ribosomal protein S3)
- SEC24D (SEC24 homolog D, COPII component)
- RPS5 (ribosomal protein S5)
- FNDC3B (fibronectin type III domain containing 3B)
- EGR1 (early growth response 1)

Decreased expression (100):
- TM4SF1 (transmembrane 4 L six family member 1)
- ERRFI1 (ERBB receptor feedback inhibitor 1)
- TXNRD1 (thioredoxin reductase 1)
- SLC4A7 (solute carrier family 4 member 7)
- ITGB1 (integrin subunit beta 1)
- PTMA (prothymosin alpha)
- CENPF (centromere protein F)
- RAI1 (retinoic acid induced 1)
- KMT2E (lysine methyltransferase 2E (inactive))
- MT2A (metallothionein 2A)
- PTPN12 (protein tyrosine phosphatase non-receptor type 12)
- POTEF (POTE ankyrin domain family member F)
- MT1X (metallothionein 1X)
- IGF2BP3 (insulin like growth factor 2 mRNA binding protein 3)
- NUCKS1 (nuclear casein kinase and cyclin dependent kinase substrate 1)
- ARHGAP5 (Rho GTPase activating protein 5)
- USP34 (ubiquitin specific peptidase 34)
- NPM1 (nucleophosmin 1)
- MKI67 (marker of proliferation Ki-67)
- ZMYND8 (zinc finger MYND-type containing 8)
- KTN1 (kinectin 1)
- TMEM41B (transmembrane protein 41B)
- BCAR3 (BCAR3 adaptor protein, NSP family member)
- SRGAP1 (SLIT-ROBO Rho GTPase activating protein 1)
- SPAG9 (sperm associated antigen 9)
- ASAP1 (ArfGAP with SH3 domain, ankyrin repeat and PH domain 1)
- RAB27B (RAB27B, member RAS oncogene family)
- GPRC5A (G protein-coupled receptor class C group 5 member A)
- SLC20A1 (solute carrier family 20 member 1)
- RTN4 (reticulon 4)
- PRRC2C (proline rich coiled-coil 2C)
- FMNL2 (formin like 2)
- SMURF2 (SMAD specific E3 ubiquitin protein ligase 2)
- RBM39 (RNA binding motif protein 39)
- APP (amyloid beta precursor protein)
- SRPK2 (SRSF protein kinase 2)
- ERO1A (endoplasmic reticulum oxidoreductase 1 alpha)
- TRIP12 (thyroid hormone receptor interactor 12)
- NAMPT (nicotinamide phosphoribosyltransferase)
- WWTR1 (WW domain containing transcription regulator 1)
- MAP1LC3B (microtubule associated protein 1 light chain 3 beta)
- ADAM17 (ADAM metallopeptidase domain 17)
- ZEB1 (zinc finger E-box binding homeobox 1)
- TOP2A (DNA topoisomerase II alpha)
- RPS2 (ribosomal protein S2)
- GPAT3 (glycerol-3-phosphate acyltransferase 3)
- SRGN (serglycin)
- FLNB (filamin B)
- DSCAM (DS cell adhesion molecule)
- YBX3 (Y-box binding protein 3)
- KPNA4 (karyopherin subunit alpha 4)
- KHDRBS1 (KH RNA binding domain containing, signal transduction associated 1)
- PNISR (PNN interacting serine and arginine rich protein)
- PHLDB2 (pleckstrin homology like domain family B member 2)
- PABPC1 (poly(A) binding protein cytoplasmic 1)
- BIRC2 (baculoviral IAP repeat containing 2)
- SPRY4 (sprouty RTK signaling antagonist 4)
- HSPA5 (heat shock protein family A (Hsp70) member 5)
- CAPRIN2 (caprin family member 2)
- ACTR2 (actin related protein 2)
- PUM2 (pumilio RNA binding family member 2)
- RASSF8 (Ras association domain family member 8)
- HSPA9 (heat shock protein family A (Hsp70) member 9)
- PPP2R2A (protein phosphatase 2 regulatory subunit Balpha)
- PRKDC (protein kinase, DNA-activated, catalytic subunit)
- CSNK1A1 (casein kinase 1 alpha 1)
- TP63 (tumor protein p63)
- EZR (ezrin)
- ACTG1 (actin gamma 1)
- HNRNPA2B1 (heterogeneous nuclear ribonucleoprotein A2/B1)
- STAT1 (signal transducer and activator of transcription 1)
- TMSB4X (thymosin beta 4 X-linked)
- CDCP1 (CUB domain containing protein 1)
- ANLN (anillin, actin binding protein)
- CKAP5 (cytoskeleton associated protein 5)
- CLTC (clathrin heavy chain)
- RRM2 (ribonucleotide reductase regulatory subunit M2)
- EIF4A1 (eukaryotic translation initiation factor 4A1)
- MARK3 (microtubule affinity regulating kinase 3)
- BMERB1 (bMERB domain containing 1)
- HSPA8 (heat shock protein family A (Hsp70) member 8)
- UACA (uveal autoantigen with coiled-coil domains and ankyrin repeats)
- ZFP36L1 (ZFP36 like 1 zinc finger CCCH-type)
- SMC4 (structural maintenance of chromosomes 4)
- MIS18BP1 (MIS18 binding protein 1)
- ANXA1 (annexin A1)
- RBM25 (RNA binding motif protein 25)
- HNRNPU (heterogeneous nuclear ribonucleoprotein U)
- SMARCC1 (SWI/SNF related BAF chromatin remodeling complex subunit C1)
- EREG (epiregulin)
- PRKRIP1 (PRKR interacting protein 1)
- GSK3B (glycogen synthase kinase 3 beta)
- XPO1 (exportin 1)
- UBR5 (ubiquitin protein ligase E3 component n-recognin 5)
- ANKRD12 (ankyrin repeat domain 12)
- NUP58 (nucleoporin 58)
- YWHAQ (tyrosine 3-monooxygenase/tryptophan 5-monooxygenase activation protein theta)
- ASPM (assembly factor for spindle microtubules)
- DIAPH3 (diaphanous related formin 3)
- SYNCRIP (synaptotagmin binding cytoplasmic RNA interacting protein)

Gene set: BI-78D3_MIA PaCa-2
BI-78D3 perturbation in MIA PaCa-2 cell line (Tahoe Therapeutics)
